Organism: Homo sapiens
Source: Harmonizome dataset LINCS L1000 CMAP CRISPR Knockout Consensus Signatures
Set type: gene perturbation
Association: gene-gene associations by differential expression of gene A following perturbation of gene B
Measurement: gene expression by L1000 assay

Increased expression (250):
TLCD3A, TOX, MSLN, SDC1, SERPINB5, INAVA, ACTN1, PNMA2, XPO7, PPP2R2B, C1R, BHLHE41, CLEC11A, FGFR3, AQP3, SERPINE2, GNAS, ABHD4, GAS1, CA2, CXCL12, AUTS2, S100A8, SCNN1A, INSR,
ASPN, PUF60, TNS3, CRABP2, CXCL14, KBTBD11, MXRA5, HPGD, BMP2, ITGB4, PRKCA, MUC5B, CD81, PXDN, CLIC5, CYP4B1, CDC20, CYCS, LRRFIP1, UNG, CARMIL1, TSPAN8, GSPT2, NDRG1, TRIM14,
TLE4, LY6E, FERMT1, RAD23A, ADIRF, SPINK1, IFITM1, C1S, MFAP5, LGALS13, TRIM29, MGLL, FSTL1, RBM34, HOPX, UBE2S, TMEM45A, SCRIB, KLF5, ITM2C, PDLIM2, DTX4, PTGER4, SLPI, ADGRG2,
OLFM4, NFASC, IKZF1, LCK, FEZ1, THY1, ACTN4, HEPH, CRYBG1, SLC4A4, C7, PRODH, LOXL1, FGFBP1, NAP1L3, TCN1, SLC5A6, KCNN4, SLC2A1, DPYSL2, ALDH5A1, ARHGAP32, TYRP1, L1TD1, GSTP1,
CAD, PRKD3, CTDSPL, EMX2, CHRDL1, ABLIM1, MOXD1, DUSP7, RFC2, COL11A1, SRSF1, PIM1, LOXL2, FNBP1, ADAR, ANKRD11, PRUNE2, MCM2, ELANE, MEN1, SERPINB9, VCL, USP14, TRPM4, PTBP1,
CRK, FSCN1, LIG1, TMBIM6, SRSF5, ARHGEF10, MTA1, IGFBP6, GOLGA8H, CLDN10, EMILIN1, U2AF1, ZW10, LBH, FLNA, UCHL1, OLFML3, RIMBP2, ZFP36L2, SPRY4, GAL, NFATC3, C14orf132, CEACAM5, MDFIC,
PRDX2, FBLN5, KHSRP, MAN1C1, JADE2, CLC, GALNT12, GLG1, SPOCK2, GPI, ADORA2B, KANK2, FABP1, CHI3L1, HEATR1, SPARC, RUNX3, ASRGL1, GOLGA8A, SMAD7, ZBED2, CTSE, ALOX5AP, SLC75A1, TOR1A,
MRC2, AEBP1, VCP, ATP1A1, LIMCH1, ETV5, MS4A3, RBMS1, CRISP3, MKNK2, CARD10, TMEM176B, SRRT, BEX1, PCNA, VCAM1, GEMIN4, SRPX2, FCGBP, LAD1, SOWAHC, SH3YL1, PLAU, CPT1A, SAP18,
BFAR, PLXNA1, AMPH, SPINK5, CSNK1E, MCM5, DUSP6, ADAM12, PDZD2, ASAP1, NPAS2, ST3GAL4, MMP28, FXYD3, SPRY2, NPIPA1, EEIG1, SPRR1B, CARM1, GMDS, DCAF7, ZNF264, F2R, CHST3, PAPSS2,
PTPN13, STK17A, LGR5, SELENBP1, CEACAM7, MBOAT2, GPM6B, PRKCQ, PSMC5, EPHB3, LMNB2, EPRS1, LEFTY1, CDR2, UBXN7, PSMB8, ISLR, AHNAK2, CEMIP, CA12, ACSL5, BGN, PRMT1, ENGASE, USP11

Decreased expression (250):
RB1, H2AC6, TM4SF1, NIBAN1, SPTSSA, SVIL, SAT1, TFPI2, H1-2, RCBTB2, TBC1D9, RGCC, HTATIP2, SHTN1, ADAM9, LGALS2, LPAR6, ZBTB18, TSC22D1, KYNU, CPB1, SNAP29, AREG, HAT1, STEAP1,
STC2, ARHGAP29, H2BC12, CD36, KDM5A, CXCL8, VNN1, RELN, COL15A1, CSGALNACT1, SLC16A6, IKBKE, PDP1, HSBP1, APOLD1, TMEM14B, INHBB, C3AR1, PTP4A1, NID2, ZEB1, WSB1, ACOT9, GSTM3, ELOVL5,
CASP10, SRGN, ESM1, PRKAR2B, DYSF, IGF2BP3, RIN2, POLR2D, NFAT5, SERPINB2, ATP2B1, SGK1, MARCHF6, NOTCH2, PLPP3, APOB, JCHAIN, DLK1, ALDH1A1, EVI2A, ACP3, GNG11, CCNG2, TXNIP, MAOA,
SAR1B, CHIC2, METTL5, NDFIP1, OGFRL1, SCD5, GLRX2, RNF13, UBE2D1, PER1, AZGP1, BACH1, GYG1, ACVR1, LSM5, PIP, PDK4, USP3, NR4A1, BBIP1, VEGFC, VWF, BTBD3, COL4A5, PSMC6,
SERPINA3, ARPP19, SC5D, HK2, APOD, CLEC2B, SELENOF, VTCN1, WWTR1, FN1, IGFBP1, HSPB8, CREM, SOCS5, MOB4, ATP6V1D, PTP4A3, NEU1, C1QA, FBXL5, MRPL40, MCFD2, NCKAP1, CCL8, HPSE,
DPM1, SLC25A14, NAV3, LAMP2, MET, HHEX, CCNH, PRAME, H2BC5, GASK1B, NAMPT, DCPH1, RHOB, VAMP7, ARG2, FNDC3A, KLHL24, TRIM13, MAD2L1, BEX4, CD55, HSPB6, CLEC7A, SSX1, NFU1,
AKR1C1, IRS1, EAPP, STX12, TMEM165, MAGEA3, KLHL21, PFN2, GDF15, EPCAM, IFRD1, SCARB2, UBE2B, NPM3, NMU, NOTCH2NLA, C1D, NRIP3, MB, ADGRL4, PLIN1, GOLT1B, PXDC1, RAB7A, KIF1B,
GAPDH, HBZ, PDCD10, CXCL11, AQP9, ARL4A, MYO1B, YAP1, MED7, PHYH, PLEKHB2, ERBIN, PLOD2, IFT57, SGMS1, APOBEC3B, FRMD4B, PTBP2, SEC23A, CAV2, EPS8, GSTO1, GIMAP4, ENPP1, RPS4Y1,
DUSP14, ORM1, SMS, ODR4, ANKRD28, ATP7A, NDUFS1, NQO1, PELI1, PFDN4, ASB13, TM7SF2, IL6ST, UFD1, CCL20, GLRX, SORD, CAPZA2, SUCLA2, ENO3, TLK1, LRP2, NPTX1, RPL23AP7, ADK,
TWF1, SNHG32, AKR1C2, SNRPG, SPARCL1, RDX, WFDC2, HSPA6, AADAC, CIDEC, DHDDS, CCDC85B, NFE2, PRCP, H2AC8, TMEM267, EEF1E1, CD9, PALMD, UBB, C1orf115, IL1R2, CYBRD1, NGRN, TPRKB

Gene set: PADI4
peptidyl arginine deiminase, type IV. This gene is a member of a gene family which encodes enzymes responsible for the conversion of arginine residues to citrulline residues. This gene may play a role in granulocyte and macrophage development leading to inflammation and immune response. [provided by RefSeq, Jul 2008] (NCBI Entrez Gene Database, 23569)
Link: https://ncbi.nlm.nih.gov/gene/23569
